Gene list: mycophenolate mofetil homo sapiens gpl4133 gse45485 chdir
Species: Homo sapiens
Database: Enrichr library Drug Perturbations from GEO 2014
Study: GSE45485
Set type: genes differentially expressed after treatment with a drug or compound
Resource: http://www.ncbi.nlm.nih.gov/geo/

Up-regulated or higher (196):
1700011E24RIK, 1700028J19RIK, 1810044A24RIK, 6330407I18RIK, 9330162L04RIK, ADAMTS9, ADGRV1, AHNAK, AMIGO2, ANKRD45, AP1S2, ARHGAP19, ARHGAP9, ARSK, BCL7C, BECN1, C030005K06RIK, C17orf100, C17orf78, CA11, CBLIF, CCDC88C, CD163, CD9, CDKN1A,
CENPW, CES2C, CG14265, CG1583, CG5599, CHRNA4, CIAPIN1, CIMIP4, CLEC12B, CLK1, COX4I2, COX6A1, CPLX3, CRABP2, CRNN, CSNK1G3, CUL2, CYBB, D2WSU81E, D630014O11RIK, DEFCR5, DENND2A, DOLK, EIF3E, ELOVL7,
ERAP2, ETS1, F12, FABP4, FARSB, FBXO34, FERMT1, FGF2, FNBP1, GAB1, GABBR2, GALNT7, GAS1, GAS6, GBP11, GCAT, GLRA4, GLS, GM5415, GPC1, GRK2, H2-DMB2, HCFC1, HMOX2, IFI44L,
IKZF2, IL20, ITGB8, KDELR3, LOC100128343, LOC286272, LOC646913, LRGUK, LRRC27, LSAMP, LZTS3, MAD2L1, MAF1, MAFA, MAP2K4, MAP3K10, MARVELD3, MBD3, METN, MGC114529, MIGA2, MOB3A, MON1B, MPP2, MPV17L,
MSL3B, MTMR3, MYNN, NAA30, NARS2, NCKAP5, NDUFA6, NPTN, NUDCD2, NUDT11, NUP93, ODF2L, OLFR155, OLFR474, OLFR564, OR2C1, OS03G0595800, OS06G0194400, OS06G0246000, OS06G0530700, OS11G0105750, OS12G0173400, OS12G0502800, OTUD3, PALS2,
PCDHB16, PEX11C, PIK3CA, PNISR, PNRC1, PRADC1, PRG4_PREDICTED, PRKAG1, PSMD6, PYCARD, R2D2, RAB22A, RAB31, RAB5C, RAD9B, RALB, RAMP1, RANBP6, RAP1GAP2, RBM27, RGD1311634_PREDICTED, RGD1563547, RHOT2, RNF181, RNF220,
RNMT, RPP30, S100A9, SAMM50, SCRN3, SEC23B, SEM1, SERPINA7, SERPINI2, SFTPB, SHD, SIRT4, SIVA1, SLC45A1, SLC4A4, SNRPB2, SNX14, SPATA13, TANK, TBL2, TCFAP2A, TFB1M, TMEM131, TMEM167A, TMEM200A,
TNF, TNFRSF1A, TNPO1, TRAPPC11, TRIM4, TRIM6, TRMT2A, TSLIG3A, UBA2, UBE2C, UBXN4, USP30, WDHD1, XKR6, YWHAH, ZFP119B, ZFP345, ZFP35, ZIK1, ZNF106, ZP2

Down-regulated or lower (47):
POLN, BASP1, C030030A07RIK, OS02G0264800, L1CAM, FAM24A, SDHAF1, OLFM2, EXTL3, MCPH1, PLA2G1B, NADC, AVPR2, LP_0689, TNFSF4, ADPGK, KMO, LRRC47, GM14964, RGD1563307, SEMA4A, CCNT2, MPZL2, KLF12, LP_3521,
SPINK1, ENO1, ARIH1, YWHAZ, LANCL1, BRD8, DSCAM, TMC6, ANXA1, 1810015C04RIK, CPLX2, SREK1, 2010106G01RIK, PIRA7, IL17A, LAMTOR2, ZNF2, MESD, TNFRSF9, ST18, FAM209B, 6330407I18RIK
